Organism: Homo sapiens
Source: Enrichr library HDSigDB Human 2021
Set type: gene signatures collected for Huntington's disease research
Resource: https://www.hdinhd.org/

Genes (237):
A2M, AASDHPPT, ABHD1, ABLIM1, ACTL6B, ADA, ADI1, AMACR, APOC1, AS3MT, ASGR1, B3GALT1, BICC1, BLOC1S2, BLOC1S6, BRCA1, C1GALT1, CABCOCO1, CALML4, CCL28, CCNE2, CCNY, CD24, CD44, CDKL3,
CDT1, CFAP300, CHL1, CHURC1, CIDEA, CISD2, CLDN34, CLPTM1, CNMD, CNNM1, COL3A1, COX7B2, CTNNAL1, CTTNBP2, CYBRD1, DCPS, DCTN4, DDIT4, DDIT4L, DECR1, DHDH, DMKN, DRC1, DRC3, DSC3,
ECRG4, EGR1, EIF2S2, EIF4E, ENKUR, EPB41L1, EPB41L4B, ESCO1, ETAA1, EXD1, FABP7, FAM227B, FANCF, FBN2, FBXO17, FCN1, FCN2, FGF14, FHIP2A, FKRP, FMO1, FTL, FXYD2, GABRG3, GBP1,
GBP2, GBP3, GFAP, GLB1, GLMN, GOLGA7B, GOLM2, GPX7, GREB1, GSTO2, HELLS, HMBS, HTATIP2, HYOU1, IFT46, IRF3, IRGM, ISOC1, JAG1, KCNN2, KRT10, LAMA1, LAMA3, LDHA, LDLRAD4,
LGALS1, LHFPL3, LPCAT3, LRBA, LSM8, MAK, MAMDC2, MASP1, MATN2, MATN4, MCM9, MCUB, MEIG1, MIOS, MMP2, MMP24, MMRN2, MPZL2, MRPL33, MRPL55, NAT8, NAT8B, NFATC2, NFIL3, NIT2,
NKAPD1, NOL4, NTSR2, NUP210, NUP54, NUP62, PAFAH1B3, PALM2AKAP2, PCDHB15, PCDHB3, PCOLCE, PDIA5, PDLIM5, PHF20, PIBF1, PIK3AP1, PLA2G4E, PLPPR1, PLVAP, PNKP, PNMA1, PNMA8A, POFUT3, PPIL6, PRKAG2,
PRKD2, PRMT3, PROCR, PRPF31, PRRT4, PRTN3, PTGIS, PTPN5, PTTG1, PTTG2, PTTG3P, PWP1, PXYLP1, QTRT2, RAMAC, RAMACL, RBL1, RBM12, RBM28, RFC3, RGCC, RIOK3, RIOX2, RNASEK, RNF122,
RNF41, RNLS, RPA3, RPL13A, RPL15, RPL21, RPS3, RRAD, RSPH10B, RSPH10B2, RSPH9, RSRP1, S100A6, SAXO2, SDC4, SEMA3D, SLC15A2, SLC22A2, SLC22A6, SLC2A12, SLC6A16, SMOC1, SNRPN, SNURF, SOX11,
SRR, STN1, STX3, SULT2B1, SYPL1, TAF7, TESC, TFPI, TFR2, THBS2, THOC1, TLE1, TMCO6, TMEM86A, TMEM87A, TMOD1, TNC, TOMM7, TOP2B, TRAPPC6A, TRHDE, TSC22D1, TSTD2, TXNIP, UEVLD,
UMAD1, VEGFC, VPS39, VTN, ZBTB44, ZFP64, ZIK1, ZMYND8, ZNF316, ZNF45, ZNF846, ZSCAN29

Gene set: Genes Up-Regulated In Expression In Mesencephalon Of 6 Mon Ataxin-2 KO Spinocerebellar Ataxia 2 Mice GSE55177
Study: GSE55177
